Gene list: CRCGN016_MCF10A.TP53.M_24H:G17
Species: Homo sapiens
Database: Harmonizome dataset Carcinogenome Chemical Perturbation Carcinogenicity Signatures
Description: sirolimus 3.33 um perturbation at 24 h in MCF10A.TP53.M (Carcinogenome)
Set type: small molecule perturbation
Association: gene-small molecule perturbation associations by differential expression of gene following small molecule perturbation
Measurement: gene expression by L1000 assay

Increased expression (45):
CCP110, UBQLN2, MAMLD1, SNAP25, CNPY3, DNAJB2, P4HA2, MYC, RELN, HMGA2, TGFBR2, EPHB2, TNIP1, ITGA2, RLIM, FHL2, CRELD2, SCCPDH, TSPAN6, SRPX, TSPAN4, HSD17B11, CDCA4, DUSP6, GOLGA3,
RALGDS, PABPC3, FANCC, ZIC1, IGF2BP2, TMEM50A, DCBLD2, ZCWPW1, CXCL2, HMBOX1, CHGB, DUSP4, TP53, RNF220, NOP53, EP400, AOX1, CEP170, PMAIP1, TGM2

Decreased expression (39):
TUBA4A, MSMO1, HSPB1, SLC35A1, PRR15L, JMJD6, DDIT4, SLC7A5, CORO1A, MLLT11, LSM5, REEP5, AURKB, S100A8, S100A4, STK17B, MXRA7, ITGAE, INSIG1, ALDOC, TSC22D3, STAP2, SAP30BP, ZNF274, INPP1,
BTN2A1, TK1, CBR1, HSD17B10, PEX13, INTS12, BAD, MAIP1, ANKRD10, LBR, PAF1, ATP5PD, H2BC12, POMP
